# NR1H3 knockdown 96h HA1E

Organism: Homo sapiens
Source: Enrichr library L1000 Kinase and GPCR Perturbations
Set type: genes differentially expressed after knockdown, knockout, mutation or overexpression of the named gene
Resource: https://clue.io/

Up-regulated or higher (300):
SYN2, HAPLN2, TFEB, H2BC15, TMA16, GIPR, POLRMT, KIFC3, SLC6A9, LPCAT4, FTL, RPS6, PPIAL4A, SAMD9, POU6F2, OR6A2, NDUFAF7, SART1, SCO2, ROBO4, TERT, NR5A1, SPTBN5, CDH8, IREB2,
CRACDL, KANSL3, AGAP2, MAP1A, TCP10L, GEMIN7, DLG3, PLXNB3, SLCO1A2, FARS2, SLC43A3, GRM8, GAGE1, TRPC3, GVINP1, SLC5A2, HNF4G, SBNO2, DNAJC6, POU3F4, UFL1, ZFR2, CNOT8, FUT9, TAS2R14,
ORC1, TRMT13, EDN2, FAN1, TSPAN2, SCAI, AJAP1, HERC6, ARSL, SLC1A5, SH2D3C, LAP3, XYLB, TLR3, PYGO1, SRP72, PDE7B, HSP90AA1, CEBPZ, TAF5L, TRPM6, AFF2, CD226, LYZL6, MAML3,
TMEM183A, CDX4, ATP2B3, DKFZP434A062, SOX18, LRPPRC, KIF25-AS1, TOR1B, IRF7, SEC24D, GSTM2, CXCR1, PHEX, APAF1, MPP2, HTR1B, RNASEL, TBK1, FAM76A, KIF5A, MOSPD1, TTLL5, TTC4, TNS4, C5AR2,
TSR1, SLC24A1, FBXW10B, CNBP, ATG10, ST3GAL4, RIGI, INE1, GNB1L, PLAAT1, IFNW1, MASP2, NMI, GRIA3, PLSCR1, PRKACB, SUPT7L, TEKT2, CLIC2, NINJ1, MX2, SIRT5, GRK1, SCN9A, FUBP1,
CYRIB, MARCHF5, MSH4, TACR1, INSRR, MBTD1, TLE6, CACNA1B, MAPK4, CLEC4E, IKZF2, NUP153, SEMA6B, OAS3, TNIP3, ADTRP, AVPR1A, ZSWIM1, UBE2K, RAB40A, DOC2A, SARS1, NECTIN1, L3MBTL1, MLH3,
PDGFA, FSCN2, APOBR, NUMA1, NPY4R, HGS, VCPKMT, TPT1, ELMO3, DCAF13, DHX58, CLOCK, PRLH, ANKRD12, NOVA2, CEP152, RAPSN, TAP2, C2orf42, MAGEB3, NFKB2, BTC, KRTAP4-7, RHOC, LOC100507164,
KHDC1L, SHFL, PDE4DIP, CASP4, RFX1, LAGE3, LILRA1, MSR1, IBA57, BRD7, IFI44L, MED17, TRIM5, AQR, GRIN2B, GPR68, AAK1, PCDH11Y, AIM2, IRAK4, FGF7, DGCR6L, YARS1, CYTH4, DLX4,
HGF, KCNH6, GNB5, NAAA, MAST2, NCOA3, CCNB1IP1, ALDH1L1, ARID4A, DTNB, PNLIP, BLZF1, PPM1A, CNTN2, TNFSF11, LOXL2, ZNF426, PRKCQ, LOC220077, NCKIPSD, TEC, LARP1, COX4I1, LOC100506571, CLDN11,
ZNF274, RAI1, ZNF34, NLRP1, RPS3A, ACAN, RBP3, TSPO2, CYTIP, TTPAL, DEFA6, FPGT, PRDM5, P2RX2, NDUFA7, PSMB8, IFI44, ANGPT4, PDCD1, DIRAS3, TNFSF18, TRPM1, SYNJ1, IL18BP, ITGB1,
TREH, URB1, TJAP1, EXOSC5, BCAP29, ZNF440, AQP8, ZCCHC2, RPL18, TOP3A, N4BP1, USP18, GAPDH, NMUR1, HYAL4, KCND1, SACK1E, RIOK2, ZNF227, RALGPS1, TEX41, H3-4, PMPCB, SKA1, CRHR1,
SLC34A1, DGKB, MRPS10, LRRC19, ZXDC, PCCA, FAM215A, TBX1, PRKD2, OR3A2, CUL7, MFAP1, IVD, CFAP46, MGAT5, GRM5, UST, DNAJC17, GAL3ST1, ZMYM1, ERC2-IT1, DAGLA, AKAP8, FNDC11, MKRN7P

Down-regulated or lower (300):
AADAC, ACADVL, ACTG2, ALKBH4, AMIGO2, ANTXR1, ANXA2, ANXA2P3, AOC4P, APPBP2, ARMC7, ASCC3, ATF6B, ATP13A3, ATP2B4, ATP8B2, ATXN7L1, AZGP1P1, BAZ2A, BFSP1, BHLHE41, BMP1, BMPR1B, BORCS8, C13ORF41,
C3orf52, CA5A, CACNA1S, CADM4, CAPNS1, CARD10, CASR, CASZ1, CAV3, CBARP, CCDC22, CCDC85B, CCDC85C, CCDC92, CCN1, CCN2, CCT5, CEACAM6, CELSR3, CENPM, CENPO, CGRRF1, CHD4, CHRNA1, CHTOP,
CLPTM1, CLSTN3, CNGB3, CNPY4, COL19A1, COPS6, CORIN, CROCCP2, CRYGC, CSNK1G1, CSRP1, CT55, CTDNEP1, CYTH3, DAG1, DCAKD, DDAH1, DDX43, DENND5B, DESI2, DHRS9, DIAPH1, DLK2, DNAJC22, DPEP3,
DUSP3, DUX4L8, DVL1, DYRK2, EFCAB11, EML1, ENTPD2, EPHA2, ERG28, ESPN, EXTL3, F2RL2, FAAP100, FAM114A2, FAM131A, FAM149B1, FAM66D, FAT1, FBXL8, FEV, FGF18, FKBP1A, FKBP4, FLJ11710, FOCAD,
FUT5, FUZ, GABARAPL1, GABRG3, GAL, GSG1, GSPT1, GTF2A2, H1-6, HAGH, HEATR3, HIVEP1, HLA-DPB1, HLA-DRB6, HP1BP3, HSD17B8, HSF2, INTS6, INVS, ITGA6, JAG2, KANK3, KAZN, KCNA6, KDM1A,
KHDRBS1, KIAA0040, KIF3C, KLF2, KLK14, KLRD1, KRR1, KRTAP5-9, LANCL2, LBR, LIMS2, LINC00312, LINC00472, LINC01565, LOC100507630, LOC440434, LOC79999, LORICRIN, LRRC32, M6PR, MAB21L4, MAGEC2, MANBA, MAPKAP1, MBD3,
MDM4, MED21, MED27, MFSD1, MIA2, MINK1, MNX1, MRTFA, MST1L, MTMR4, NABP1, NADK, NDRG3, NDUFA9, NELFE, NF2, NFE2L1, NIN, NLGN1, NME1, NPR2, NPTX1, NR2F6, NUP93, NXN,
OCM2, ODF1, OLFML1, ONECUT2, OR1F2P, ORMDL2, P3H3, PA2G4, PAF1, PAK2, PAWR, PAX9, PDE11A, PDLIM7, PELO, PHF1, PHF2, PIAS3, PIGQ, PIP5K1A, PKMYT1, PLA2G3, PLCL2, PNPLA3, POLR3F,
POMT2, POU6F1, PPP1R11, PRAF2, PRKD1, PRPH, PRRC1, PRSS21, PRSS53, PSMC3IP, PSMD1, PTPN21, PUS7, PXDC1, PXDN, RAB27A, RAB28, RAMP2, RAPGEFL1, RAX, RBBP9, RBM38, RCAN3, RFPL3, RFTN1,
RHOF, RNF121, RNF126P1, RNF5, RNPEPL1, SAC3D1, SBSPON, SDC1, SEL1L, SEMA6C, SENP3, SFRP5, SH3BGRL3, SHCBP1L, SIRT2, SIRT6, SIX5, SLC49A3, SLC52A1, SLC5A4, SLC66A1, SMAD5, SMAD6, SMARCC1, SMARCC2,
SNRNP35, SNRPB2, SPP2, STMN3, STX4, SYCP2, SYNGR1, SZRD1, TASOR2, TBC1D29P, THAP3, TLCD3A, TLX2, TMCC1, TMEM121, TMSB15A, TNFSF12, TNKS, TNS2, TPM2, TRAK2, TRMO, TUB, TUBA1A, TWF1,
TXNL4A, TYRP1, TYW2, UBE4B, UBTF, ULBP1, URGCP, VDAC1, VPREB1, VSX1, WBP1L, WDR4, WIZ, WRNIP1, XYLT2, ZBTB22, ZNF205, ZNF208, ZNF506, ZNF646, ZNF688, ZNF783, ZSCAN16, ZWINT, ZYX
